Gene list: LJP007 A549 24H-HG-14-8-02-1.11
Species: Homo sapiens
Database: Enrichr library LINCS L1000 Chem Pert
Set type: genes differentially expressed after treatment with a drug or compound
Resource: https://clue.io/

Up-regulated or higher (6):
HPGD AKR1C2 CCL20 IMPA2 PXMP2 AKR1C1

Down-regulated or lower (5):
PLAT, RBP1, RGS2, RGS4, TSPAN5
